Daptomycin_NCI-H661
Homo sapiens, Harmonizome dataset Tahoe Therapeutics Tahoe 100M Perturbation Atlas

Daptomycin perturbation in NCI-H661 cell line (Tahoe Therapeutics)

Set type: drug perturbation
Association: gene-drug perturbation associations by differential expression of gene following drug perturbation
Measurement: gene expression by RNA-seq

Increased expression (100):
- HSP90AB1 (heat shock protein 90 alpha family class B member 1)
- NPM1 (nucleophosmin 1)
- HSPD1 (heat shock protein family D (Hsp60) member 1)
- TRIO (trio Rho guanine nucleotide exchange factor)
- PABPC1 (poly(A) binding protein cytoplasmic 1)
- HSP90AA1 (heat shock protein 90 alpha family class A member 1)
- DST (dystonin)
- MKI67 (marker of proliferation Ki-67)
- THBS1 (thrombospondin 1)
- HNRNPA2B1 (heterogeneous nuclear ribonucleoprotein A2/B1)
- TSC22D2 (TSC22 domain family member 2)
- ANXA1 (annexin A1)
- NFKBIA (NFKB inhibitor alpha)
- CFL2 (cofilin 2)
- KMT2E (lysine methyltransferase 2E (inactive))
- ITGB1 (integrin subunit beta 1)
- TPM3 (tropomyosin 3)
- VAPA (VAMP associated protein A)
- EIF4G2 (eukaryotic translation initiation factor 4 gamma 2)
- EEF2 (eukaryotic translation elongation factor 2)
- EIF3A (eukaryotic translation initiation factor 3 subunit A)
- H1-4 (H1.4 linker histone, cluster member)
- CCNL1 (cyclin L1)
- SLC38A2 (solute carrier family 38 member 2)
- DNAJC5 (DnaJ heat shock protein family (Hsp40) member C5)
- NUCKS1 (nuclear casein kinase and cyclin dependent kinase substrate 1)
- SUPT5H (SPT5 homolog, DSIF elongation factor subunit)
- PDGFC (platelet derived growth factor C)
- ADAM9 (ADAM metallopeptidase domain 9)
- SET (SET nuclear proto-oncogene)
- WDR43 (WD repeat domain 43)
- SMURF2 (SMAD specific E3 ubiquitin protein ligase 2)
- PCBP2 (poly(rC) binding protein 2)
- COL5A2 (collagen type V alpha 2 chain)
- EIF4G1 (eukaryotic translation initiation factor 4 gamma 1)
- RBM25 (RNA binding motif protein 25)
- TAF1D (TATA-box binding protein associated factor, RNA polymerase I subunit D)
- FXR1 (FMR1 autosomal homolog 1)
- HNRNPM (heterogeneous nuclear ribonucleoprotein M)
- ILF3 (interleukin enhancer binding factor 3)
- OSBPL9 (oxysterol binding protein like 9)
- TMSB4X (thymosin beta 4 X-linked)
- CENPF (centromere protein F)
- SRP54 (signal recognition particle 54)
- HNRNPU (heterogeneous nuclear ribonucleoprotein U)
- POTEF (POTE ankyrin domain family member F)
- GLS2 (glutaminase 2)
- CKAP2 (cytoskeleton associated protein 2)
- HNRNPH1 (heterogeneous nuclear ribonucleoprotein H1)
- PPP1R12A (protein phosphatase 1 regulatory subunit 12A)
- CCT5 (chaperonin containing TCP1 subunit 5)
- CRY1 (cryptochrome circadian regulator 1)
- TFG (trafficking from ER to golgi regulator)
- CSDE1 (cold shock domain containing E1)
- HMGA2 (high mobility group AT-hook 2)
- USP3 (ubiquitin specific peptidase 3)
- SPAG9 (sperm associated antigen 9)
- ANLN (anillin, actin binding protein)
- CABLES1 (Cdk5 and Abl enzyme substrate 1)
- G2E3 (G2/M-phase specific E3 ubiquitin protein ligase)
- MYH9 (myosin heavy chain 9)
- MATR3 (matrin 3)
- IL6ST (interleukin 6 cytokine family signal transducer)
- CANX (calnexin)
- FUBP1 (far upstream element binding protein 1)
- MB21D2 (Mab-21 domain containing 2)
- FLNA (filamin A)
- KIF5B (kinesin family member 5B)
- PTPN14 (protein tyrosine phosphatase non-receptor type 14)
- SRRM1 (serine and arginine repetitive matrix 1)
- ENAH (ENAH actin regulator)
- RPL3 (ribosomal protein L3)
- RTN4 (reticulon 4)
- CCT2 (chaperonin containing TCP1 subunit 2)
- EEF1A1 (eukaryotic translation elongation factor 1 alpha 1)
- ATP2B4 (ATPase plasma membrane Ca2+ transporting 4)
- ZNF292 (zinc finger protein 292)
- MAPRE1 (microtubule associated protein RP/EB family member 1)
- CALM2 (calmodulin 2)
- NAP1L1 (nucleosome assembly protein 1 like 1)
- BCLAF1 (BCL2 associated transcription factor 1)
- NOLC1 (nucleolar and coiled-body phosphoprotein 1)
- POLR2B (RNA polymerase II subunit B)
- HNRNPH3 (heterogeneous nuclear ribonucleoprotein H3)
- ATP5F1B (ATP synthase F1 subunit beta)
- RHEB (Ras homolog, mTORC1 binding)
- CTPS1 (CTP synthase 1)
- SPTAN1 (spectrin alpha, non-erythrocytic 1)
- ZFAND3 (zinc finger AN1-type containing 3)
- PAPOLA (poly(A) polymerase alpha)
- FLNB (filamin B)
- RERE (arginine-glutamic acid dipeptide repeats)
- SMC3 (structural maintenance of chromosomes 3)
- SYNE2 (spectrin repeat containing nuclear envelope protein 2)
- SIK3 (SIK family kinase 3)
- NCKAP1 (NCK associated protein 1)
- BAZ1A (bromodomain adjacent to zinc finger domain 1A)
- DLGAP5 (DLG associated protein 5)
- ZFR (zinc finger RNA binding protein)
- LCA5 (lebercilin LCA5)

Decreased expression (100):
- IMMP2L (inner mitochondrial membrane peptidase subunit 2)
- GPC3 (glypican 3)
- HSPA5 (heat shock protein family A (Hsp70) member 5)
- CDH10 (cadherin 10)
- ERBB4 (erb-b2 receptor tyrosine kinase 4)
- CTNNA2 (catenin alpha 2)
- PCLO (piccolo presynaptic cytomatrix protein)
- ADGRV1 (adhesion G protein-coupled receptor V1)
- HCN1 (hyperpolarization activated cyclic nucleotide gated potassium channel 1)
- BACH2 (BACH transcriptional regulator 2)
- PCDH9 (protocadherin 9)
- NTM (neurotrimin)
- COL11A1 (collagen type XI alpha 1 chain)
- HS3ST5 (heparan sulfate-glucosamine 3-sulfotransferase 5)
- CDH6 (cadherin 6)
- CADM2 (cell adhesion molecule 2)
- LRRC4C (leucine rich repeat containing 4C)
- CTNNA3 (catenin alpha 3)
- ADGRL2 (adhesion G protein-coupled receptor L2)
- ROBO1 (roundabout guidance receptor 1)
- ANKRD33B (ankyrin repeat domain 33B)
- PHIP (PHIP subunit of CUL4-Ring ligase complex)
- COL3A1 (collagen type III alpha 1 chain)
- KDM3A (lysine demethylase 3A)
- TENM3 (teneurin transmembrane protein 3)
- CDH19 (cadherin 19)
- RPS8 (ribosomal protein S8)
- GAPDH (glyceraldehyde-3-phosphate dehydrogenase)
- TMTC2 (transmembrane O-mannosyltransferase targeting cadherins 2)
- TENM2 (teneurin transmembrane protein 2)
- RAPGEF2 (Rap guanine nucleotide exchange factor 2)
- MEIS2 (Meis homeobox 2)
- ARID1B (AT-rich interaction domain 1B)
- SIPA1L3 (signal induced proliferation associated 1 like 3)
- PRELID2 (PRELI domain containing 2)
- PLPP1 (phospholipid phosphatase 1)
- LPIN2 (lipin 2)
- PGK1 (phosphoglycerate kinase 1)
- GALNTL6 (polypeptide N-acetylgalactosaminyltransferase like 6)
- WSB1 (WD repeat and SOCS box containing 1)
- TAS2R14 (taste 2 receptor member 14)
- HSP90B1 (heat shock protein 90 beta family member 1)
- RFPL4B (ret finger protein like 4B)
- SOX2 (SRY-box transcription factor 2)
- CAMTA1 (calmodulin binding transcription activator 1)
- NHSL1 (NHS like 1)
- PCDH7 (protocadherin 7)
- FOXP2 (forkhead box P2)
- RBMS3 (RNA binding motif single stranded interacting protein 3)
- RPS16 (ribosomal protein S16)
- FST (follistatin)
- SMYD3 (SET and MYND domain containing 3)
- ZMYND8 (zinc finger MYND-type containing 8)
- RPLP1 (ribosomal protein lateral stalk subunit P1)
- TPT1 (tumor protein, translationally-controlled 1)
- RAD51B (RAD51 paralog B)
- TMSB10 (thymosin beta 10)
- RBM20 (RNA binding motif protein 20)
- TOX (thymocyte selection associated high mobility group box)
- ZNF385D (zinc finger protein 385D)
- ARHGAP15 (Rho GTPase activating protein 15)
- SNX6 (sorting nexin 6)
- SCD (stearoyl-CoA desaturase)
- MDK (midkine)
- ARID2 (AT-rich interaction domain 2)
- HS6ST2 (heparan sulfate 6-O-sulfotransferase 2)
- UACA (uveal autoantigen with coiled-coil domains and ankyrin repeats)
- DOCK5 (dedicator of cytokinesis 5)
- NCAM2 (neural cell adhesion molecule 2)
- NPAS3 (neuronal PAS domain protein 3)
- MAP4 (microtubule associated protein 4)
- ZC3H12B (zinc finger CCCH-type containing 12B)
- COL1A2 (collagen type I alpha 2 chain)
- MED12L (mediator complex subunit 12L)
- FNDC3A (fibronectin type III domain containing 3A)
- ANKRD12 (ankyrin repeat domain 12)
- ARHGEF4 (Rho guanine nucleotide exchange factor 4)
- TNRC6B (trinucleotide repeat containing adaptor 6B)
- SUN1 (Sad1 and UNC84 domain containing 1)
- ADNP (activity dependent neuroprotector homeobox)
- NCOR2 (nuclear receptor corepressor 2)
- TRIM2 (tripartite motif containing 2)
- THOC2 (THO complex subunit 2)
- ZFPM2 (zinc finger protein, FOG family member 2)
- COLGALT2 (collagen beta(1-O)galactosyltransferase 2)
- SLC30A8 (solute carrier family 30 member 8)
- FBXL17 (F-box and leucine rich repeat protein 17)
- CSMD3 (CUB and Sushi multiple domains 3)
- KCTD16 (potassium channel tetramerization domain containing 16)
- RPLP0 (ribosomal protein lateral stalk subunit P0)
- GULP1 (GULP PTB domain containing engulfment adaptor 1)
- P4HA1 (prolyl 4-hydroxylase subunit alpha 1)
- GRM1 (glutamate metabotropic receptor 1)
- KDM5B (lysine demethylase 5B)
- LSM14A (LSM14A mRNA processing body assembly factor)
- ZC3HAV1 (zinc finger CCCH-type containing, antiviral 1)
- RABGAP1L (RAB GTPase activating protein 1 like)
- GNPDA1 (glucosamine-6-phosphate deaminase 1)
- PRTG (protogenin)
- GLI3 (GLI family zinc finger 3)
